Organism: Homo sapiens
Source: Enrichr library RNAseq Automatic GEO Signatures Human
Set type: genes differentially expressed between conditions of a GEO RNA-seq study

Up-regulated or higher (250):
ABCC4, AKAP9, ANKRD12, ANKRD13C, ANKRD26, ANP32E, APC, ARHGAP11A, ARL13B, ARL14EP, ARL5B, ASPM, ATF1, ATR, BCAP29, BCLAF1, BDP1, BIRC2, BLTP3B, BLZF1, BOD1L1, BORA, BRCC3, C1GALT1C1, CAMK4,
CAMSAP2, CAPZA2, CCAR1, CCDC138, CCDC66, CD2AP, CD55, CDC16, CEBPZ, CENPC, CENPE, CENPF, CENPK, CENPU, CEP290, CEP350, CEP78, CEP83, CHML, CIP2A, CKAP2, CKAP2L, CLIP1, COMMD8, COPS2,
CPEB4, CPM, CUL5, CWC22, CWC27, CXADR, CYCS, CYP24A1, DCUN1D1, DDX46, DEK, DEPDC1, DHX36, DIAPH3, DIS3, DLD, DLGAP5, DNM1L, DNTTIP2, DYNC2H1, DYNLT3, ECHDC1, EEA1, EFEMP1, EIF3J,
EIF5B, EMC2, EML5, ERGIC2, ESCO1, ETAA1, FAM111B, FASTKD2, FBXL3, FGFR1OP2, FUNDC1, GCFC2, GCLM, GNG4, GOLGA4, GOLGB1, HAT1, HAUS3, HMGN5, HMMR, HNRNPH1, HPF1, HSP90B1, HTATSF1, IFT74,
IK, INPP4B, INTS13, KCNQ5, KIF14, KIF18A, KIF5B, KIN, KITLG, KLF5, KRIT1, KRR1, KTN1, LACC1, LARP4, LARP7, LCORL, LIG4, LIN9, LLPH, LYSMD3, MAGI1, MANEA, MDFIC, MECOM,
MICU3, MKLN1, MNS1, MOB4, MPHOSPH10, MTBP, MTREX, MYBL1, MYSM1, MZT1, NDC1, NDC80, NDUFA5, NEK7, NEMF, NEXN, NIPBL, NKTR, NOP58, NSRP1, NT5DC1, NUF2, OBI1, ODR4, OSTM1,
PCOLCE2, PDCD10, PGM3, PHF3, PHIP, PIK3C2A, PNISR, POMP, PPIG, PPIP5K2, PPWD1, PRP4K, PRPF38B, PSIP1, PSMA3, PUM3, RAB18, RAD50, RANBP17, RANBP2, RB1CC1, RBBP8, RBM25, RBM26, RBM34,
RECQL, RFC1, RFK, RNASEH2B, RPAP3, RSRC2, SASS6, SCAF11, SCFD1, SCLT1, SCOC, SEC62, SEC63, SGO2, SKA2, SLC6A15, SLTM, SLU7, SMARCAD1, SMC2, SMC5, SMCHD1, SNX16, SNX4, SREK1,
SRSF10, SRXN1, SSB, STXBP3, SUCLA2, SYCP2, TBC1D15, TBK1, TEX15, TFRC, THOC1, THOC2, TMED5, TMEM38B, TMF1, TNPO1, TPR, TRAPPC8, TRIM23, TSC22D2, TVP23B, TYW3, UBLCP1, UCHL3, UCHL5,
UFL1, UPF2, UPF3A, UPF3B, USP1, USP15, UTP20, VAPA, VPS36, VPS50, VRK2, WBP4, ZBTB6, ZC3H13, ZC3H15, ZDHHC21, ZNF271P, ZNF354A, ZNF37A, ZNF480, ZNF569, ZNF84, ZNG1C, ZNG1E, ZUP1

Down-regulated or lower (250):
AARS1, ACKR3, ACSM5, ACTA2, ADA, ADAMTS10, ADAMTS14, ADAMTS7, ADARB1, ADGRA2, ADM, ADM2, AGPAT2, AHNAK2, AIF1L, AKR7A2, ALDH1L2, ALDOA, ALPL, ANGPTL2, ANK2, ANPEP, ANXA11, ANXA3, APRT,
ARHGEF2, ARRDC4, ASAP3, ASNS, BACE2, BCAR1, BCORL1, BLVRA, C14orf132, C1orf198, C1QTNF5, C3orf18, CAPG, CCDC120, CCL2, CDC42BPG, CDH11, CDIP1, CDT1, CES2, CH507-42P11.8, CHCHD10, CHST15, CHST2, CIAO2B,
CKB, CLEC11A, CMIP, CMTM3, COCH, COG8, COL11A1, COL3A1, COL5A3, COTL1, COX4I1, CPEB1, CPPED1, CPZ, CRHBP, CSRP1, CTNNBIP1, CTXN1, CUEDC2, CYBA, CYP27A1, DBNDD1, DDAH2, DDIT4, DEF8,
DENND2A, DEPP1, DKK3, DOK5, DPYSL2, DPYSL4, DRC10, EEF1A2, EFS, EHD2, EMILIN1, EN1, EPAS1, EPS8L2, ERFE, EVC2, FAM167A, FAM181B, FAM241B, FAM50B, FANCA, FAT3, FCGRT, FCHSD1, FIBIN,
FOXE1, FOXS1, FSCN1, FUOM, GABBR1, GGT1, GNAI2, GPR162, GSE1, GSN, GSTT2B, H1-0, H2AJ, HAUS4, HEYL, HOXB2, HS3ST3A1, HSPB8, HTRA3, IFITM2, IFITM3, IFT27, IGSF3, IMPDH1, INHBE,
INSR, IST1, ISYNA1, ITGA7, ITGB4, ITPKB, JAG1, JAM2, JPH2, KAZN, KCNN4, KCNS1, KIAA1217, KLF13, KRT17, LDB1, LIMCH1, LMCD1, LMOD1, LRRC20, LSP1, LTBP2, LTBP4, LZTS1, LZTS2,
MACROH2A2, MAGEF1, MAGEH1, MAP3K7CL, MARCKSL1, MARVELD1, MEIS3, MEOX1, MICU1, MYH9, NALF1, NBL1, NDRG1, NDRG4, NKX2-5, NSMCE3, NTM, NUPR1, NXN, OBSCN, OLFML2A, PCBP4, PCSK9, PDGFRA, PDLIM7,
PEG10, PEX6, PFKFB4, PFKL, PGM1, PIANP, PKNOX2, PLCH2, PMP22, PNMA8A, PPL, PPP1R26, PPP1R3C, PRICKLE1, PTGFRN, PTPRE, PXMP4, RABAC1, RASSF4, RCN3, RPS15A, RTL8A, RTL8C, SDC1, SELENOW,
SEMA3B, SEPTIN5, SFXN3, SGPL1, SH3PXD2B, SIX1, SLC22A17, SLC2A10, SLC2A3, SMO, SSC5D, STK32C, SUFU, SULF2, SYCE2, SYNE3, SYNGR3, TAGLN, TCEA2, TCEAL7, TEAD2, TENM4, TGM2, THEM6, TIPE1,
TMEM25, TP53I11, TP53INP2, TPCN1, TRIB1, TRO, TUBA1A, TXNIP, UNC5B, USB1, VAC14, VAMP5, VCL, VEGFA, WBP1L, WDR54, WDTC1, WFS1, YBX2, YPEL3, ZCCHC24, ZCWPW1, ZNF395, ZNF608, ZP1

Set: Cic Atxn1L Normal Astrocytes GSE140471 3
Study: GSE140471
